Organism: Homo sapiens
Source: CM4AI KOLF21J CRISPRi Gene Perturbation Atlas, Harmonizome

Up-regulated genes (223):
ABCG8, ABHD15, AGT, AGTR1, AKNAD1, AKR7L, ALDH3A1, ALPP, AMH, AQR, ARFGAP1, ARL4C, ASB5, ATP6V0A4, B3GNT3, BAHCC1, C17orf78, C2CD4D, C2orf80, C6, CACHD1, CALML5, CAMK2B, CARD6, CCDC152,
CCDC28B, CCDC80, CD27, CDIN1, CFAP184, CFAP57, CHLSN, CIMAP2, CIMIP2A, CLDN22, CLEC19A, CLN3, CLRN1, COX7B2, CPA3, CPA4, CPO, CSPG4, CXCL2, CYP17A1, CYP1A1, DAO, DGAT2L6, DHCR24, DLX5,
DNAI7, DNM2, DST, DUSP9, EBF2, EDAR, EIF3CL, ELMO3, EMP3, EPB42, EPCIP, ETNPPL, EZHIP, F8, FAM3D, FDFT1, FMO1, FNBP1L, FPR1, FZD1, GAS2L3, GFRAL, GJD3, GNA14, GOLGA8R,
GOLT1B, GPR52, GPX5, GRAP2, GRAPL, GRHL3, GRINA, GSDMA, GTSF1, H2BC9, H4C14, HBZ, HDAC7, HEATR9, HEMK2, HHATL, HPGDS, ICAM5, IDUA, IGLL1, IGSF10, INTS9, IZUMO1, KCNA2, KCNH1,
KCNJ9, KLF1, KLK12, LAMP5, LRRC46, LRRC56, LSS, LTBP2, LY6K, LY86, LYST, MEIOSIN, MLIP, MNX1, MRPL1, MSC, MUC15, MUC5B, MUS81, MYLK2, MYMK, NANOS2, NCR3, NIF3L1, NIM1K,
NXF2B, NXF3, NXPH4, OCSTAMP, ODAPH, ONECUT3, OOSP3, OR2AT4, OR2B11, OR2J2, OR4N2, OR51I2, OR8G5, OSBPL8, PADI2, PAGE4, PBX2, PCDHA7, PCIF1, PDGFB, PGGHG, PGM5, PLPPR1, PNLIPRP1, PNOC,
PPP1R14D, PRDM7, PRG2, PRH2, PRR29, PRRT1B, PRSS41, RAB44, RAMP3, RBP5, RNF214, RS1, RSPH4A, S100A5, S100Z, SDK1, SDSL, SEPTIN12, SERPINA5, SERPINB10, SERPINC1, SH2D4B, SHISA8, SLC36A2, SLC45A2,
SMIM23, SMPD1, SNCB, SNTN, SNX31, SOWAHB, SPATA31A6, SPDYE8, SRPK3, SSR1, SSX2IP, STIM2, STMND1, SV2C, TAL2, TARM1, TAS1R1, TAS2R9, TDRD5, TESK1, TIGD3, TM4SF1, TM4SF20, TMEM147, TMEM238L,
TMEM272, TMEM72, TMIGD1, TMIGD3, TNFRSF14, TPTE, TRAF3IP3, TRAPPC11, TRNT1, TTLL13, UCP1, WDR93, WEE2, WNT7B, ZBTB9, ZMYND10, ZNF385D, ZNF552, ZNF780A, ZNF789, ZNF804B, ZPLD1, ZYG11A

Silenced gene: DHCR7
